Set: (S)-Zopiclone
Species: Homo sapiens
Database: Harmonizome dataset DeepCoverMOA Drug Mechanisms of Action
Link: https://pubchem.ncbi.nlm.nih.gov/compound/969472
Set type: drug perturbation
Association: gene-small molecule associations by differential expression of gene following small molecule perturbation
Measurement: protein expression by mass spectrometry

High expression (100):
- FBXW8 (F-box and WD repeat domain containing 8)
- MAN2C1 (mannosidase alpha class 2C member 1)
- AP5M1 (adaptor related protein complex 5 subunit mu 1)
- CAVIN2 (caveolae associated protein 2)
- ZMIZ2 (zinc finger MIZ-type containing 2)
- ZFYVE9 (zinc finger FYVE-type containing 9)
- AXIN2 (axin 2)
- POLE4 (DNA polymerase epsilon 4, accessory subunit)
- LYST (lysosomal trafficking regulator)
- FGD6 (FYVE, RhoGEF and PH domain containing 6)
- NLRC3 (NLR family CARD domain containing 3)
- CLCN7 (Cl-/H+ antiporter 7)
- C12orf57 (chromosome 12 open reading frame 57)
- PARP8 (poly(ADP-ribose) polymerase family member 8)
- REXO5 (RNA exonuclease 5)
- TNKS (tankyrase)
- ELAPOR2 (endosome-lysosome associated apoptosis and autophagy regulator family member 2)
- RPL30 (ribosomal protein L30)
- RBM47 (RNA binding motif protein 47)
- RPS26P11 (ribosomal protein S26 pseudogene 11)
- HACD2 (3-hydroxyacyl-CoA dehydratase 2)
- DUOX1 (dual oxidase 1)
- TPM4 (tropomyosin 4)
- R3HCC1L (R3H domain and coiled-coil containing 1 like)
- CDC25B (cell division cycle 25B)
- IFI30 (IFI30 lysosomal thiol reductase)
- MARK4 (microtubule affinity regulating kinase 4)
- ZNF584 (zinc finger protein 584)
- PIGL (phosphatidylinositol glycan anchor biosynthesis class L)
- MTHFR (methylenetetrahydrofolate reductase)
- RFLNB (refilin B)
- RPLP1 (ribosomal protein lateral stalk subunit P1)
- ACSL6 (acyl-CoA synthetase long chain family member 6)
- DMAC2L (distal membrane arm assembly component 2 like)
- BOK (BCL2 family apoptosis regulator BOK)
- ACTBL2 (actin beta like 2)
- TRAPPC2L (trafficking protein particle complex subunit 2L)
- TTC31 (tetratricopeptide repeat domain 31)
- MYO9A (myosin IXA)
- FBXO44 (F-box protein 44)
- LSM3 (LSM3 homolog, U6 small nuclear RNA and mRNA degradation associated)
- COPZ1 (coat protein complex I subunit zeta 1)
- C9orf40 (chromosome 9 open reading frame 40)
- SPC24 (SPC24 component of NDC80 kinetochore complex)
- PDE5A (phosphodiesterase 5A)
- ATXN7L2 (ataxin 7 like 2)
- ZNF337 (zinc finger protein 337)
- TECR (trans-2,3-enoyl-CoA reductase)
- CALM2 (calmodulin 2)
- NRM (nurim)
- RNF8 (ring finger protein 8)
- DKK1 (dickkopf Wnt signaling pathway inhibitor 1)
- GMCL2 (germ cell-less 2, spermatogenesis associated)
- PRRG1 (proline rich and Gla domain 1)
- RPL37A (ribosomal protein L37a)
- PCGF6 (polycomb group ring finger 6)
- NKAPD1 (NKAP domain containing 1)
- DUSP5 (dual specificity phosphatase 5)
- STARD13 (StAR related lipid transfer domain containing 13)
- CHCHD2P9 (coiled-coil-helix-coiled-coil-helix domain containing 2 pseudogene 9)
- RABGGTB (Rab geranylgeranyltransferase subunit beta)
- ELOC (elongin C)
- ZFP1 (ZFP1 zinc finger protein)
- GINS4 (GINS complex subunit 4)
- COPRS (coordinator of PRMT5 and differentiation stimulator)
- TAPT1 (transmembrane anterior posterior transformation 1)
- HSPA1L (heat shock protein family A (Hsp70) member 1 like)
- MAT1A (methionine adenosyltransferase 1A)
- LRP11 (LDL receptor related protein 11)
- E2F4 (E2F transcription factor 4)
- HAUS1 (HAUS augmin like complex subunit 1)
- RNF5 (ring finger protein 5)
- RPLP2 (ribosomal protein lateral stalk subunit P2)
- CEPT1 (choline/ethanolamine phosphotransferase 1)
- DNAH5 (dynein axonemal heavy chain 5)
- RGL2 (ral guanine nucleotide dissociation stimulator like 2)
- NQO1 (NAD(P)H quinone dehydrogenase 1)
- SP100 (SP100 nuclear body protein)
- ZCRB1 (zinc finger CCHC-type and RNA binding motif containing 1)
- HNRNPA1 (heterogeneous nuclear ribonucleoprotein A1)
- PPIE (peptidylprolyl isomerase E)
- ACTN4 (actinin alpha 4)
- RPL26L1 (ribosomal protein L26 like 1)
- TWSG1 (twisted gastrulation BMP signaling modulator 1)
- DNAH9 (dynein axonemal heavy chain 9)
- GLRX2 (glutaredoxin 2)
- BANF1 (barrier to autointegration nuclear assembly factor 1)
- SUMO1 (small ubiquitin like modifier 1)
- EYS (EGF-like photoreceptor maintenance factor)
- UBE2G2 (ubiquitin conjugating enzyme E2 G2)
- NPHP3 (nephrocystin 3)
- DDTL (D-dopachrome tautomerase like)
- RELL1 (RELT like 1)
- JPT1 (Jupiter microtubule associated homolog 1)
- AZIN1 (antizyme inhibitor 1)
- ADGRV1 (adhesion G protein-coupled receptor V1)
- LRRK2 (leucine rich repeat kinase 2)
- MIEN1 (migration and invasion enhancer 1)
- MFSD6 (major facilitator superfamily domain containing 6)
- FPGS (folylpolyglutamate synthase)

Low expression (99):
- PIP (prolactin induced protein)
- NR1D2 (nuclear receptor subfamily 1 group D member 2)
- IGFBP5 (insulin like growth factor binding protein 5)
- TTLL4 (tubulin tyrosine ligase like 4)
- DMD (dystrophin)
- SBNO2 (strawberry notch homolog 2)
- CCN3 (cellular communication network factor 3)
- TSPAN3 (tetraspanin 3)
- RNF13 (ring finger protein 13)
- CKM (creatine kinase, M-type)
- DNPH1 (2'-deoxynucleoside 5'-phosphate N-hydrolase 1)
- ATP7B (ATPase copper transporting beta)
- DST (dystonin)
- GRAMD2B (GRAM domain containing 2B)
- NRP1 (neuropilin 1)
- R3HDM2 (R3H domain containing 2)
- MYL9 (myosin light chain 9)
- RPL26 (ribosomal protein L26)
- ZC3H10 (zinc finger CCCH-type containing 10)
- RNF166 (ring finger protein 166)
- CD63 (CD63 molecule)
- ALG13 (ALG13 UDP-N-acetylglucosaminyltransferase subunit)
- TNFRSF12A (TNF receptor superfamily member 12A)
- IL6ST (interleukin 6 cytokine family signal transducer)
- ZDHHC2 (zDHHC palmitoyltransferase 2)
- TM7SF2 (transmembrane 7 superfamily member 2)
- TOR1AIP2 (torsin 1A interacting protein 2)
- ACTN3 (actinin alpha 3)
- TNFRSF10D (TNF receptor superfamily member 10d)
- NDFIP1 (Nedd4 family interacting protein 1)
- FAM110C (family with sequence similarity 110 member C)
- SPRED2 (sprouty related EVH1 domain containing 2)
- EFCAB7 (EF-hand calcium binding domain 7)
- HPCAL4 (hippocalcin like 4)
- PYGM (glycogen phosphorylase, muscle associated)
- CA8 (carbonic anhydrase 8 (inactive))
- LDAF1 (lipid droplet assembly factor 1)
- CDPF1 (cysteine rich DPF motif domain containing 1)
- CR2 (complement C3d receptor 2)
- PDGFA (platelet derived growth factor subunit A)
- TUBAL3 (tubulin alpha like 3)
- TAF4B (TATA-box binding protein associated factor 4b)
- LRRC45 (leucine rich repeat containing 45)
- KMT2B (lysine methyltransferase 2B)
- BLOC1S5 (biogenesis of lysosomal organelles complex 1 subunit 5)
- H2AC18 (H2A clustered histone 18)
- TYRO3 (TYRO3 protein tyrosine kinase)
- SYNE1 (spectrin repeat containing nuclear envelope protein 1)
- ZNF367 (zinc finger protein 367)
- NRXN3 (neurexin 3)
- KMT2C (lysine methyltransferase 2C)
- GUCD1 (guanylyl cyclase domain containing 1)
- DUS4L (dihydrouridine synthase 4 like)
- RNF19B (ring finger protein 19B)
- MSANTD3 (Myb/SANT DNA binding domain containing 3)
- SEMA3C (semaphorin 3C)
- RBM42 (RNA binding motif protein 42)
- APOB (apolipoprotein B)
- ADCK5 (aarF domain containing kinase 5)
- WDR20 (WD repeat domain 20)
- PDCD5 (programmed cell death 5)
- PXN (paxillin)
- TMEM51 (transmembrane protein 51)
- STON2 (stonin 2)
- TEC (tec protein tyrosine kinase)
- TACSTD2 (tumor associated calcium signal transducer 2)
- PPP1R3D (protein phosphatase 1 regulatory subunit 3D)
- ZNF581 (zinc finger protein 581)
- ZNF776 (zinc finger protein 776)
- JAGN1 (jagunal vesicle mediated transporter 1)
- PTPRB (protein tyrosine phosphatase receptor type B)
- MYBPC1 (myosin binding protein C1)
- JRKL (JRK like)
- PBX3 (PBX homeobox 3)
- HFE (homeostatic iron regulator)
- POLH (DNA polymerase eta)
- SAMD4A (sterile alpha motif domain containing 4A)
- ARHGEF4 (Rho guanine nucleotide exchange factor 4)
- ZFPM1 (zinc finger protein, FOG family member 1)
- COBL (cordon-bleu WH2 repeat protein)
- PAH (phenylalanine hydroxylase)
- IL10RB (interleukin 10 receptor subunit beta)
- RNF149 (ring finger protein 149)
- YIF1A (Yip1 interacting factor homolog A, membrane trafficking protein)
- CBR1 (carbonyl reductase 1)
- PRMT2IP (PRMT2 interacting protein)
- ATP6V0A1 (ATPase H+ transporting V0 subunit a1)
- MED30 (mediator complex subunit 30)
- ZBTB44 (zinc finger and BTB domain containing 44)
- QPCTL (glutaminyl-peptide cyclotransferase like)
- ARHGEF3 (Rho guanine nucleotide exchange factor 3)
- C2CD4C (C2 calcium dependent domain containing 4C)
- ZDHHC18 (zDHHC palmitoyltransferase 18)
- CREBZF (CREB/ATF bZIP transcription factor)
- SAMD8 (sterile alpha motif domain containing 8)
- OSCP1 (organic solute carrier partner 1)
- MEGF8 (multiple EGF like domains 8)
- SCAND1 (SCAN domain containing 1)
- CAV2 (caveolin 2)
